# Yy1 KO mouse GSE39009 sample 76

Organism: Mus musculus
Source: Enrichr library Gene Perturbations from GEO
Set type: genes differentially expressed after knockdown, knockout, mutation or overexpression of the named gene
Resource: http://www.ncbi.nlm.nih.gov/geo/

Up-regulated or higher (286):
Ablim1, Acta1, Actg1, Actn2, Actn3, Akr1a1, Ank3, Ankrd1, Ankrd2, Anxa1, Apobec2, Arl6ip5, Arpc2, Asb5, Aspn, Atp1b4, Atp2a2, Atp6ap2, Atp6v0c, Atp6v1g1, Bag1, Banf1, BC094435, Bex1, Bgn,
Bud31, C1qbp, Ca3, Casq2, Ccl8, Ccn2, Cct6a, Cd81, Cdh13, Cdkn1a, Cfd, Cfl2, Chrnb1, Clic4, Cnbp, Col1a2, Col3a1, Cops9, Cox14, Crip1, Cryab, Csde1, Csrp3, Cstb, Ctss,
Ctsz, Cyb5r1, Degs1, Des, Dnaja4, Dynll1, Eef1a1, Eef2, Ehd4, Eid1, Eif3c, Eif5a, Enah, Ensa, Epdr1, Ero1a, Esd, Fhl1, Flnc, Fn1, Fst, Gabarap, Gapdh, Gdi2, Ghitm,
Gm10268, Gm10269, Gm10709, Gm12191, Gm12481, Gm12508, Gm13889, Gm16374, Gm16409, GM19420, Gm5805, Gm6788, Gm8225, Gpc1, Gpx1, Gpx4, Gsn, Gstm5, Gstp1, Gyg1, H19, H2-Aa, H3f3b, Hacd1, Hax1,
Hcfc1r1, Hint1, Homer2, Hsp90aa1, Hsp90ab1, Hspa1b, Hspa5, Hspa8, Hspb1, Hspb8, Ifi27l2a, Ifrd1, Igf2, Igf2r, Ipo7, Irs1, Itm2a, Kat2b, Lamp2, Lats2, Ldb3, Lgals1, Lgals3, Lmcd1, Lmod2,
LOC100044627, LOC100048552, LOC100503055, LOC630855, Lyz1, Lyz2, Map1lc3a, Mgp, Mid1ip1, Mknk2, Morf4l2, Pfn2, Mrfap1, Mt2, Mycbp2, Myf6, Myh3, Myh4, Myh6, Myh7, Myh8, Myl12a, Myl2, Myl4, Mylpf,
Myog, Myot, Myoz2, Naca, Nars1, Ndrg4, Ndufa1, Ndufa2, Nedd8, Nfe2l1, Nop10, Oaz1, Oaz1-ps, Otulin, Pabpn1, Park7, Pdcl3, Peg3, Pfn1, Pgam2, Popdc3, Postn, Ppm1b, Prg4, Prkar1a,
Psma2, Psma3, Psma5, Psmb6, Psmd6, Psmd8, Ptges3, Pvalb, Rack1, Rcan1, Rgcc, Rhoq, Rnf115, Rnh1, Rpl10, Rpl11, Rpl13, Rpl13a, Rpl14, Rpl15, Rpl17-ps10, Rpl17-ps9, Rpl19, Rpl23, Rpl24,
Rpl26, Rpl27a, Rpl28, Rpl3, Rpl31-ps12, Rpl34, Rpl35, Rpl35a, Rpl36a, Rpl37a, Rpl37rt, Rpl38, Rpl39, Rpl7, Rpl7a, Rpl9, Rplp0, Rplp1, Rplp2, Rps10, Rps12, Rps14, Rps15, Rps16-ps2, Rps17,
Rps18-ps6, Rps2, Rps20, Rps21, Rps23, Rps24, Rps26, Rps27a, Rps27l, Rps28, Rps3, Rps3a1, Rps4x, Rps5, Rps6-ps4, Rps7, Rps8, Rpsa, Rrad, Rtn4, Rtraf, S100a10, S100a4, S100a6, Samd4,
Saraf, Selenop, Selenow, Serpinb6a, Sln, Smpx, Snrpd2, Snrpe, Spcs1, Srp14, Srp19, Stbd1, Stmp1, Swi5, Tcp1, Thbs4, Tmed2, Tnfrsf12a, Tnnc1, Tnni1, Tnnt1, Tpm3, Tppp3, Trdn, Tuba1b,
Tubb6, Txn1, Ubb-ps, Ube2g1, Uba52, Ufc1, Usp47, Vcp, Wnk1, Xirp1, Ybx3

Down-regulated or lower (314):
Sh3glb1, Bdh1, Rps27rt, Hibadh, Ndufs8, Atp1a2, Rhou, Dgat2, Samm50, Stard7, Adipoq, Acadvl, Ginm1, Sdhd, Isca2, Acat1, Dhrs4, Slc25a20, Mrps28, Hk2, Itm2b, Slirp, Pdhb, Cycs, Hsdl2,
Grb14, Ephx2, Oxct1, Ramp1, Atp5pd, Nnt, Mpi, Plin4, Pdzrn3, Cdk2ap1, Mcrip2, Clpx, Dek, Cs, Ndufab1, Ndufa11, Fdx1, Acaa2, Fh1, Fkbp3, Timm17a, Cox4i1, Nudt7, Sgca, Ndufa5,
Pttg1, Idh3g, Eno3, Idh2, Vdac3, Mtfp1, Eci1, Tnnt3, Mrpl27, Rnaset2a, Chchd10, Sdha, Dkk2, Art3, Hmgb3, Gm13363, Mpc2, Hbb-b1, Fam162a, Ndufa6, Cox6c, Ndufb8, Acot13, Hadhb, Asb11,
Tcap, Timm8b, Ndufa3, Ndufb11, Pla2g12a, Cd36, Ndufa9, Fnta, Dusp1, Pdha1, Atp5f1e, Higd2a, Cluh, Fmc1, Gys1, Slc25a4, Tmod4, Ube2b, Mdh2, Rpl22l1, Rabac1, Atp5mf, Plaat3, Ppp1r1a, Ly6a,
Eef1g, Ckmt2, Ugp2, Vdac1, Prdx5, Pin1, Plin5, Ndufb10, Ndufv2, Neat1, Mrpl14, Chpt1, Cox8b, Marchf6, Ndufs2, Ndufb4, Uqcrc2, Echs1, Ndufv1, Timm23, Pcp4l1, Ndufb2, Adsl, Pgm2, Atp5mc3,
Tns1, Ldha, Lpl, Cox6a2, Ndufs7, Coq8a, Hhatl, Cox7a1, Grpel1, Pank1, Bsg, Phyhd1, Atp5mc1, Tnnc2, Kdg4, E2f6, Pfkfb1, Cav1, Sdhaf4, Mgst1, Mrpl18, Rps13, Hadh, Ptp4a3, Slc25a11,
Ndufs6, Cpt1b, Prdx6, Mrps24, Prdx2, Dlat, Aox1, Ndufc1, Sucla2, Aldh6a1, Tpm1, Slc25a3, Etfdh, Tmem242, Lpin1, Myh2, Amy1, Fyco1, Ndufa8, Map2k3, Ogdh, Ndufa13, Atp5po, Ghr, Plpp3,
Art1, Acadl, Pdk4, Btbd1, As3mt, Tcea3, Slc41a1, Sdhb, Cyc1, Psap, Tnni2, Ndufs4, S100a1, Got1, Tpm2, Atp5f1b, Gabarapl1, Mrpl42, Map1lc3b, Fabp3, Pink1, Mrpl23, Gm3150, Eif3f, Acss2,
Tuba8, Atp5pf, Phkb, Acyp2, Fabp4, Hsd17b4, Mccc1, Aqp1, Idh3a, Ech1, Ubr3, Cox5b, Ldhb, Fzd9, Gpam, Coq7, Itgb1bp2, Sod2, Ap4s1, Gpcpd1, Adk, Ly6c1, Kcna7, Coq9, Wfs1,
6720475J19Rik, Etfa, Prkg1, Atp5pb, Acadm, Cacna1s, Dnajc15, Myl3, Vegfb, Ndufs3, Ndufb9, Nipsnap2, Hint2, Tpi1, Cat, Gatd3a, Ivd, Atp5f1c, Chchd3, Pxmp2, Psme1, Tacc2, Ndufc2, Ddit4l, H3f3a,
Agl, Ndufa10, Atp5mc2, Uqcrb, Bckdhb, Pygm, Decr1, Ndufs1, Ckm, Myh1, Gm4076, Cox5a, Plbd1, Sdhc, LOC100505088, Rgs5, Iscu, Prdx3, Lrpprc, Clybl, Abcd3, Lynx1, Mfn1, Wwp1, Cpt2,
Mdh1, Mcee, Sar1b, Hba-a2, Atp2a1, Uqcrc1, Ank, Atp5f1a, Suclg1, Ccng1, Acsl1, Aldh1a1, Myom2, Atp5me, Akr1b1, Tmem126a, Uqcrfs1, Atp1b1, Slc16a1, Ca2, Pfkm, Mpc1, Pkia, Pptc7, Hsd17b10,
Bckdha, Ryr1, Phyh, Cmya5, Rilpl1, Gmpr, Fxyd6, Mlf1, Aco2, Rpl3l, Ndufb5, Mb, Etfb, Hadha

Study: GSE39009
